Organism: Homo sapiens
Source: Enrichr library LINCS L1000 Chem Pert
Set type: genes differentially expressed after treatment with a drug or compound
Resource: https://clue.io/

Up-regulated or higher (140):
A2M ACAD8 ADRA1A AGL AHCYL2 ALAS1 ALDH18A1 ALDH7A1 ALDOB AMPH APAF1 APBA1 APLP1 ARHGAP28 ART3 ATF2 ATN1 ATXN2L BAIAP2 BAP1 BIN3 BNIP3 C5 C6orf120 CA12
CACNB2 CALCRL CAPN9 CCDC144A CCHCR1 CCKBR CCNA1 CCNA2 CDC42 CHRDL1 CLCN7 CLEC16A CLPX COCH COL18A1 CREBL2 CRH CTNNA1 CXCL10 CXCL11 CYP11A1 DDX27 DDX52 DHRS12 DHRS7
DLEC1 DLGAP1 DMPK DNAH3 DSG2 DST DUSP7 ELP4 EN1 EPHA3 FBXO24 FRS2 FZR1 GADD45A GHR GNAI3 GPAA1 GRK6 GRN GTF2H3 HADHA HAVCR1 HIC2 HNF4A HTR5A
IL16 IL17RC ITGA10 ITGB3 ITM2B ITPK1 KATNA1 KCNQ1 KERA KIF18B KLHL26 KLK13 LAMA3 LETM1 MAP3K4 MAPRE3 MELK MSX1 MXI1 NAXD NPAS1 NPEPL1 NR2F6 NR3C1 NTRK2
NUDT21 PACC1 PAGR1 PATJ PEX3 PGRMC1 PKLR PLPBP PMPCA PNLIPRP2 POGLUT2 POU3F2 PPP1R14B PRPF18 PYY RARB RASA1 RBM6 REEP4 RPA1 RREB1 SEC61A2 SNTB2 SOX11 SPIDR
ST3GAL6 STX1A SYTL2 TAF7L TAF9B TCF12 TEDC2 TIMP3 TLL2 WSB2 XPNPEP2 YIPF1 ZSCAN5A ZSWIM1 ZWILCH

Down-regulated or lower (89):
- ACTN4 (actinin alpha 4)
- ACTR2 (actin related protein 2)
- ACVR1 (activin A receptor type 1)
- ADAMTS8 (ADAM metallopeptidase with thrombospondin type 1 motif 8)
- ADSL (adenylosuccinate lyase)
- AKAP10 (A-kinase anchoring protein 10)
- ANGPT2 (angiopoietin 2)
- AP3D1 (adaptor related protein complex 3 subunit delta 1)
- ARAP2 (ArfGAP with RhoGAP domain, ankyrin repeat and PH domain 2)
- ARHGAP25 (Rho GTPase activating protein 25)
- ARHGEF7 (Rho guanine nucleotide exchange factor 7)
- ARID5B (AT-rich interaction domain 5B)
- ASCL1 (achaete-scute family bHLH transcription factor 1)
- ASGR1 (asialoglycoprotein receptor 1)
- ATP2A3 (ATPase sarcoplasmic/endoplasmic reticulum Ca2+ transporting 3)
- ATP5PD (ATP synthase peripheral stalk subunit d)
- ATP6V0E2 (ATPase H+ transporting V0 subunit e2)
- ATP6V1E1 (ATPase H+ transporting V1 subunit E1)
- B3GNT3 (UDP-GlcNAc:betaGal beta-1,3-N-acetylglucosaminyltransferase 3)
- BAHCC1 (BAH domain and coiled-coil containing 1)
- BCR (BCR activator of RhoGEF and GTPase)
- BMP4 (bone morphogenetic protein 4)
- BTG3 (BTG anti-proliferation factor 3)
- CACNB1 (calcium voltage-gated channel auxiliary subunit beta 1)
- CASKIN2 (CASK interacting protein 2)
- CASP3 (caspase 3)
- CBFA2T2 (CBFA2/RUNX1 partner transcriptional co-repressor 2)
- CDHR1 (cadherin related family member 1)
- CDK5RAP3 (CDK5 regulatory subunit associated protein 3)
- CHD3 (chromodomain helicase DNA binding protein 3)
- CHD7 (chromodomain helicase DNA binding protein 7)
- CISD1 (CDGSH iron sulfur domain 1)
- CLN3 (CLN3 lysosomal/endosomal transmembrane protein, battenin)
- CNN3 (calponin 3)
- CSPG5 (chondroitin sulfate proteoglycan 5)
- CXCR1 (C-X-C motif chemokine receptor 1)
- CYP3A4 (cytochrome P450 family 3 subfamily A member 4)
- DAXX (death domain associated protein)
- DHRS7B (dehydrogenase/reductase 7B)
- DMAC2L (distal membrane arm assembly component 2 like)
- DPY19L2P2 (DPY19L2 pseudogene 2)
- DPYSL4 (dihydropyrimidinase like 4)
- DR1 (down-regulator of transcription 1)
- DSP (desmoplakin)
- EBP (EBP cholestenol delta-isomerase)
- EFCAB11 (EF-hand calcium binding domain 11)
- ELK4 (ETS transcription factor ELK4)
- EML3 (EMAP like 3)
- EMX1 (empty spiracles homeobox 1)
- EPAS1 (endothelial PAS domain protein 1)
- ERLIN1 (ER lipid raft associated 1)
- FAM13A (family with sequence similarity 13 member A)
- FAM149B1 (family with sequence similarity 149 member B1)
- FGA (fibrinogen alpha chain)
- FPGT (fucose-1-phosphate guanylyltransferase)
- GABRB1 (gamma-aminobutyric acid type A receptor subunit beta1)
- GFAP (glial fibrillary acidic protein)
- GHITM (growth hormone inducible transmembrane protein)
- GM2A (ganglioside GM2 activator)
- GNG5 (G protein subunit gamma 5)
- GPAA1 (glycosylphosphatidylinositol anchor attachment 1)
- GPR137 (G protein-coupled receptor 137)
- GRK3 (G protein-coupled receptor kinase 3)
- HADH (hydroxyacyl-CoA dehydrogenase)
- HCG4B (HLA complex group 4B)
- HLA-DMA (major histocompatibility complex, class II, DM alpha)
- HLA-DRA (major histocompatibility complex, class II, DR alpha)
- HMG20B (high mobility group 20B)
- IGF2R (insulin like growth factor 2 receptor)
- JMJD6 (jumonji domain containing 6, arginine demethylase and lysine hydroxylase)
- KAZN (kazrin, periplakin interacting protein)
- LINC01565 (long independently transcribed non-coding RNA 1565)
- METRN (meteorin, glial cell differentiation regulator)
- MNAT1 (MNAT1 component of CDK activating kinase)
- NMT1 (N-myristoyltransferase 1)
- NUSAP1 (nucleolar and spindle associated protein 1)
- P3H2 (prolyl 3-hydroxylase 2)
- PPP2R3C (protein phosphatase 2 regulatory subunit B''gamma)
- PRKAR1B (protein kinase cAMP-dependent type I regulatory subunit beta)
- PRR15L (proline rich 15 like)
- RACK1 (receptor for activated C kinase 1)
- SGF29 (SAGA complex associated factor 29)
- SH3BP5 (SH3 domain binding protein 5)
- SPAG1 (sperm associated antigen 1)
- SPDL1 (spindle apparatus coiled-coil protein 1)
- STAT5B (signal transducer and activator of transcription 5B)
- TGFB1 (transforming growth factor beta 1)
- TMCO1 (transmembrane and coiled-coil domains 1)
- TMEM258 (transmembrane protein 258)

Gene set: CPC019 HEPG2 6H-BRD-A94377914-10.0
